SOX2_Deficiency_GDS4853_320_human_AZ-521 gastric cancer (GC) cell line - 12 Hours
Homo sapiens, Harmonizome dataset GEO Signatures of Differentially Expressed Genes for Gene Perturbations

Study: GDS4853
Link: http://www.ncbi.nlm.nih.gov/geo/query/acc.cgi?acc=GDS4853
Set type: gene perturbation
Association: gene-gene associations by differential expression of gene A following perturbation of gene B
Measurement: gene expression by microarray

Increased expression (238):
SBNO1, HMGA1, KDELR1, STARD4, MIR181B1, LOC100128653, TRIM35, MBL2, CCNB1IP1, USH1C, RRM2, SYNGR2, FAS, LFNG, ROCK2, CAMK2D, CFAP44, GPR82, MTG2, EGR1, LCOR, N4BP2, CHURC1, HTATIP2, RNU5A-1,
MTX3, THAP2, MET, SOCS4, GMCL1, ESCO2, GCNT4, MIR124-1, WNK4, BCKDHA, BAZ2B, MORC3, ENOX2, DNAJA2, RASA4, RPE65, MAP2K3, ENTPD3, CNTRL, NKIRAS1, LOC100131826, MRPL58, HEATR5A, GDF15, PIP4K2B,
ATP5MG, RPS6KB1, IGF2BP1, FOS, DDIT4, SMG1, CEP97, BPIFB2, CASC2, TMEM61, HYCC2, TMEM125, CST1, NBPF3, KCNJ4, ACTR3C, PGAP1, AGR2, FGF13, PRDM12, TAS2R31, HCG9, TAS2R46, BACE1, RBM39,
RO60, LIN7C, KLF2, HSPA8, TMOD2, CSF3, DPY19L2P1, SLIT3, CCDC82, JTB, IER3, HMOX1, ZNF10, MOB1B, CPNE7, LINC01963, DDAH2, FLJ44838, TAS2R10, DRAP1, OXLD1, RAPGEF6, RAC1, PNLIPRP3, TAS2R5,
KLRA1P, PFDN5, SPRR2A, PDCD4, IGHV5-78, MT2A, LRCH2, NKTR, SLC30A7, UBE2T, MIR30E, PEX26, BST1, TMEM138, ZNF37BP, TTLL7, MAPK8IP2, PAGE5, SLC38A2, TAF2, SKIL, ZNF483, RAX, G2E3, TRMT10A,
LNPEP, SREK1, ZNF33B, DOC2B, WDR35, HNRNPR, SNORD116-20, PIKFYVE, SNORD13P1, TCAF1, USP31, SLC7A11, ASF1A, DIP2C, DCAF4L1, FYCO1, ZNF33A, NBPF22P, OR2AG1, NHLRC2, NFAT5, DOCK1, GTF2A1, TAS2R13, NLRP10,
CBX5, MIR24-2, CKS2, FITM2, TM6SF2, PIP, PRKCH, SLC29A1, PAGE4, CDC20B, DUSP7, PELI3, FAM91A1, MAP4K2, ESPNP, KLHL24, KLHL28, GSKIP, TSPAN10, VEGFD, NR4A2, LGALS1, CREB1, ZNF221, ID1,
LYRM9, POLG2, MICB, GSTA2, RNF187, SLC22A14, TLN2, PPAT, ECHDC1, TAS2R4, UBXN7, FAM111B, IRAK2, ZC3H12D, SLC25A1, ZMAT3, OR7E35P, XRN1, ASTN1, SMAD5, ZNF17, DGKH, IFITM3, H4C13, TAS2R50,
ELAVL3, TM6SF1, NCAM1, ICA1L, UFM1, LINC00537, CIDECP1, GABRA5, LYAR, DIS3L2, IGSF9, ITGA2, CDK5RAP3, PDE1B, CDK13, TAS2R19, UHMK1, LIN54, THUMPD3-AS1, ARHGAP31, P2RY4, MEGF8, OR5T2, MIR199B, ADAM21,
GRN, S100A4, FNDC3A, AACS, FSD1L, SRI, LOC100134868, ZNF75D, DEF6, ZNF280C, CIART, THAP6, ETNK1

Decreased expression (232):
COG2, SNORD113-3, ATG4A, ALDH3A2, MLYCD, SNORD61, NFATC2IP, TRIM7, MEIG1, BAG3, YTHDF2, KCNA4, MAU2, DENND2A, SNORA14B, SPI1, MIR29B2, FZD7, IL5, INPP1, FST, ZBTB48, LAMC2, LRRC27, KIAA1671,
FCER1A, SFI1, TGFBRAP1, TPMT, LPAR6, RAB7A, NCK2, AMER1, GSDME, SCARNA14, IFNW1, OR56A4, MFN2, GREM1, PELI2, TFDP2, JAG1, YPEL3, OPHN1, PIH1D2, TMEM51-AS1, MIR106A, SBK2, FCF1, ZNF578,
STEAP1B, SOX2, KIF20B, FADS2, KRTCAP3, ZG16B, SCP2, CRISPLD1, SNORA2B, PAIP1, PARP16, ELAC1, OSGEPL1, OR2A2, TMED1, SLC27A2, PDCD5, ZNF708, SYVN1, CXCL6, PSME2, OR4C45, APOB, DPY19L3, MYPN,
OR56A5, P2RX1, PSME3IP1, NCBP1, ZNF174, SYT12, ABAT, FAM87A, SLC38A7, GOLPH3L, PLEKHF2, KLRC4, ZPBP2, LRRC8C, NGLY1, CASP6, BTN3A2, ZNF552, SPARCL1, TULP4, TAFA1, RIPK2, WFDC8, ELMOD1, SNORD14E,
CMKLR2, CFHR1, TTC1, TDRD7, DTD2, ZNF295-AS1, NSMCE4A, TMEM192, OR13C2, OR4D10, MIR19B2, SEPT5-GP1BB, FBXL19-AS1, DUSP19, KYNU, LRFN3, FAM20A, SNORD52, RS1, SLFN14, ZDHHC18, GPX6, SPATA1, PLP1, RNF128,
DTNBP1, DEK, ZNF350, KCNG3, MOCS3, ANKRD7, TRPM3, POLB, UBR2, TTLL2, LOC401052, LHB, SNRNP27, COX5B, TDRD6, RMI2, ITGB1BP2, WDTC1, ZNF124, ING2, SCAMP3, H1-6, LRRFIP1, SLAIN1, RALA,
SNORD51, IP6K2, SUSD2, MED27, NTRK3, DNAH12, PRG4, PCDHA12, THBS4, TDRP, OR51I2, TBC1D30, ZBTB4, LIPE, TOMM34, OR56A1, UIMC1, MRFAP1L1, LINC00852, LOC441233, COX7B, GGTLC2, GDE1, SYNDIG1L, NPCDR1,
DIRAS1, TMC1, RNASE7, DMGDH, PLGRKT, LRRC25, CATSPERH, BCL9, PPIC, SLC25A23, KLKP1, STRA8, NEB, STRADB, LHX3, SRP54, LINC00905, MIR27A, GSR, DHX36, OR5K4, TCF24, FBN2, MAP2K5, LILRA1,
CCDC3, SNORD78, ADAM20P1, AASS, BET1L, CYB5D2, ARIH1, NR2E3, WDR44, ECHDC2, IZUMO2, CRIPAK, GSTA5, SERHL2, APOBEC4, RHOBTB2, SUGT1P1, TMEM201, IFI6, RGS20, SCARNA1, COX18, EYS, ECE1, UBQLN4,
MED18, PDCL3, ASAP1, PFN4, ZNF43, SNORA2A, SLC35B1
